Gene list: MAPK12 knockdown 96h HA1E
Species: Homo sapiens
Database: Enrichr library L1000 Kinase and GPCR Perturbations
Set type: genes differentially expressed after knockdown, knockout, mutation or overexpression of the named gene
Resource: https://clue.io/

Up-regulated or higher (300):
AACS, ACOXL, ACRV1, ADRB1, AIMP2, AKIP1, ALPP, AMFR, AOC4P, ARIH1, ARSD, ASB4, ATM, ATP13A1, ATP6V0A2, ATXN3L, B9D2, BCAT2, CACNA1C, CADM3, CASP4, CASP8, CATR1, CCDC81, CCL16,
CCNF, CCNK, CCT8L2, CDK10, CDKAL1, CDKL1, CDX1, CENPQ, CEP72, CFAP43, CFAP46, CFAP68, CHCHD2, CHEK2, CLPX, CLUHP3, CNTN2, CRACDL, CRLF1, CRYBB2, CSH2, CSHL1, CSTPP1, CTAGE1, CUTA,
CXXC4, CYP2A13, CYP2C8, CYP7A1, CYTH2, DEF8, DEXI, DMBT1, DMC1, DMRT1, DNAJB4, DOHH, DR1, DUSP8, DYM, EFL1, ELAC2, EML3, ENOSF1, EPHA5, ERCC3, ETV2, EXOC1, EZH2, FAH,
FAM135A, FAM186A, FAM224A, FAM50B, FAS, FAU, FBXO22, FBXO9, FEZ2, FICD, FIRRM, FLJ20712, FN3KRP, FOXD3, FSCN2, FXR2, GAA, GARNL3, GBX2, GCM2, GEMIN6, GFPT1, GLOD4, GNG12, GPR173,
GPR39, GPR75, GRIA4, GRM1, GSTT2, GTPBP10, GUCY1B2, H2AP, H4C11, HAS2, HAX1, HNF1A, HOOK2, HOXA7, HRH4, HSPE1, ICAM3, IDI2-AS1, IFNA7, IFT20, IL36R, IL5RA, INSL6, ITPA, KCNC2,
KCNH6, KCNJ10, KIF25-AS1, KIR3DL1, KLHL25, KLK14, KRTAP4-7, LAD1, LAMC2, LCOR, LEP, LINC00472, LINC00574, LLPH, LMF1, LOC100093698, LOC100130331, LOC100131532, LOC100507164, LOC220077, LPCAT3, LRFN3, MAML3, MAP2, MAP3K13,
MAP3K2, MAPK11, MAPK13, MBP, MC3R, MCOLN3, MEAK7, MGAT5, MLH3, MLLT1, MLLT10, MOB1A, MPHOSPH6, MPIG6B, MPL, MPP3, MRPL41, MTSS2, MYO3A, NAG18, NALF1, NARS1, NDST3, NDUFAF1, NEUROG1,
NFATC1, NFKB2, NFKBIA, NKX2-5, NMB, NOP14-AS1, NR1D2, NRF1, NXF2, OPCML, OR10H1, OR10H2, OR12D3, OR2B2, OR2F2, OR2J2, OR7A17, OTULINL, OVOL2, P2RX3, P2RY4, PACRG, PAPOLB, PAPOLG, PARPBP,
PDGFA, PDHA2, PDZD7, PGLYRP1, PHF8, PIGC, PIP4K2B, PITPNM3, PKDREJ, PNN, POLR2I, POM121L9P, POU3F3, PPIAL4A, PPM1A, PPP2R2B, PPP4R4, PPP5C, PRAMEF10, PRAMEF12, PRIM2, PRKCD, PRO2012, PRO2964, PTGES,
PTPN2, RAB14, RAB32, RAB3GAP1, RASSF9, RBFA, RBL1, RBMXL2, RBP3, RNF17, ROBO4, RPGRIP1L, RPL7, RPP38, RUSC2, SCN1A, SCRT1, SLC19A4P, SLC35F5, SLC39A9, SLC68A1, SLC7A4, SMAD6, SMARCE1, SMC5,
SNAPC5, SP2, SPACA1, SPIDR, SRP14, ST20, ST7, STRN, SUV39H2, TAF1A, TAS2R10, TBL1XR1, TDRD12, TEKT2, TESPA1, TIAM2, TKFC, TMEM143, TMEM53, TMEM63A, TMEM8B, TMUB2, TNFRSF4, TNFSF11, TNNI3K,
TONSL, TPTE, TREH, TRIM48, TRMT11, TRPC7, TSSC4, TTC12, TULP2, TUSC2, UNC93B1, USH2A, VCPIP1, VIPR2, VN1R1, VPS41, XYLB, YEATS4, ZDHHC13, ZIC4, ZMAT3, ZNF292, ZNF362, ZNF460, ZNF682

Down-regulated or lower (300):
GCDH, ADAMTSL2, LPAL2, CYP2F1, YY2, RRAGB, NFIL3, TSPY1, CYP2B6, MXI1, INTS11, TFB1M, RS1, SFRP5, TCP10L3, CLOCK, NRIP2, PTPRS, LILRB4, HLX, CRABP2, GPR45, COIL, TNP2, PDZRN3,
CHD4, CDK5R1, PRSS53, MORF4L2, JRK, CTBP2, COPG2IT1, MYO10, TCF20, CENPA, ZSWIM8, GRAP2, SNTA1, ADPGK, FXYD3, SLC16A8, EFNB1, BIN2, SLC30A4, MCM6, BNIP1, JAK3, CDX2, PRY, AKAP12,
STON1, PTGDR, WDR7, CRYGA, CENPT, UGT2B17, OLA1, SLC1A6, MAN1A2, MISP, CROCC, LMNA, GLTP, SLC14A2, BCLAF1, PHLDB1, FCAR, NOD2, EGLN1, NEURL1, PAGR1, ATP1B4, MSH3, SAGE1, ANAPC10,
YKT6, TMEM238L, ANGPT2, TAGLN, CLEC4A, KCND3, LCK, PCDHA9, ICOSLG, AVPR2, GLYAT, MIP, POLR3F, COL5A2, DYRK2, CNGB3, A4GALT, RIPK2, IGHG1, ANKRD40CL, CABP5, DRD3, CISD1, PIN1, DTX4,
TRIM46, MRPL2, AZGP1P1, SLC23A2, HTR7P1, NFATC4, DUS1L, PRLH, PHAF1, GALNT3, TCF3, ZNF24, CHSY1, PDGFB, TSPAN32, EDRF1, C1orf21, ARMC9, GP1BB, EDNRB, PZP, CEP85, RRN3P1, CILK1, KIF17,
TBCD, MYL4, MBNL1, ZNF778, PRRC2A, EPB41L4A, EXD3, DALRD3, MLEC, KIF3C, PRODH2, RMC1, GOLGA3, TAPBP, LRCH1, SIGLEC9, AQP2, PABPN1, PDX1, F12, KRR1, THSD7A, ST3GAL6, PLEKHA8P1, TEX13B,
CABP2, PTPRG, HCN2, BCORL1, SEC62, HCRTR1, TEX28, TRAPPC13, NGB, PPP2R5A, GYS1, GLT8D1, SOX14, OR12D2, TRD, CCNI, DDX56, PDE4A, PRR3, FAM110D, SLC2A1, THNSL1, CHRNA1, TOP3A, RNF126P1,
C10orf95, TAF7, DDR1-DT, ADRA1D, RBMX, MIR622, TLR4, CST4, TRIM3, USP2, OR1F2P, POU6F1, STX2, TMEM184B, GPR25, RGR, PPP1R37, ARHGDIB, KCNQ1, C22orf31, PPARD, IFNA2, CBFA2T3, SULT1E1, HBQ1,
RAB3D, CHRNB4, SPOCK1, PITX3, ELL, MBL1P, GPR32, SARDH, CHRND, TNK2, PIK3R4, NAT2, TYROBP, HRH2, WEE1, OR3A2, MORC1, LY6G5C, DNMBP, KLHL18, TMSB15A, PANK3, RRP15, SLC22A13, CD300C,
UMOD, TERF2IP, KCNK7, CDK2, MAP3K12, NSD1, IFNA10, SLC25A28, GRB10, PDE6G, RECQL5, NCOR2, ATP2C1, GLB1L, CHRNA6, HDDC2, PDE12, TBL1Y, PMEPA1, SLC22A11, CASR, TCF12, PRORP, CERS2, PRELID3B,
MRPS34, SLC15A1, CRTAM, DKK2, CPS1-IT1, TMC7, DNAJC11, AP2B1, BCL2L13, ELOVL2, TIMP1, FAAP100, ERC2-IT1, PPWD1, PLAA, GLG1, PFDN1, UCP3, AOC3, RUNX1, LTB4R2, NXPE4, LOC728855, MYOG, TROAP,
LENEP, CFAP70, ASB8, ECE1, KCTD5, KIF1C, HCG9, METTL1, ZNF215, CRHBP, IFNA8, SMOX, SMO, EXPH5, LINC03124, MAPKAPK2, PVR, SPN, KHDRBS1, NPY1R, MBOAT7, ATP11B, SUCO, TUBAL3, MEIS2
